Organism: Mus musculus
Source: Enrichr library HDSigDB Mouse 2021
Set type: gene signatures collected for Huntington's disease research
Resource: https://www.hdinhd.org/

Genes (311):
Abca5, Abcc5, Abr, Adar, Adgrb3, Adgrl3, Akap6, Akap9, Ank2, Ank3, Ankrd12, Apba1, Apbb2, Apc, Apoe, Arhgap18, Arhgap32, Arhgap39, Ascc3, Atad2b, Atp11c, Atp13a3, Atp9b, Atrn, Atxn7,
Atxn7l1, Auts2, B3galt1, Baz2b, Bbx, Bcas3, Bclaf1, Brinp3, Btbd1, Btbd9, Cacnb4, Cadm2, Cadps, Ccnt2, Ccser2, Cdc42bpa, Cdh10, Cdh12, Cdh18, Cdh20, Cdh9, Cdk14, Cep112, Chd2, Chordc1,
Clcn3, Clpx, Cltc, Cnot10, Cntn5, Cntn6, Cntnap2, Cop1, Cpe, Cpeb3, Crebbp, Csmd3, Csnk1g1, Csrnp3, Cstf3, Ctnnd2, Dach2, Dennd1a, Dlc1, Dlg1, Dlg2, Dmd, Dnajc1, Dnm3, Dok6,
Dpp6, Dst, Dzip1, Edil3, Efna5, Ehbp1, Eif2ak4, Eml6, Epc1, Epha3, Epha6, Epha7, Erbb4, Erc1, Esrrg, Exoc4, Ext1, Fam184a, Fam193a, Fgf13, Fgf14, Fhit, Flrt2, Focad, Frmd4a,
Fus, Fyn, Gabra3, Gabrb1, Gabrb3, Galntl6, Ggnbp2, Gigyf2, Gmds, Gpatch8, Gpc6, Gpr158, Gramd1b, Gria1, Gria4, Grid2, Grik1, Grin3a, Grm7, Gulp1, Hcn1, Herc4, Hmgb1, Hspa8, Htr2c,
Ica1, Il1rapl1, Il1rapl2, Itpr1, Jakmip2, Jmjd1c, Kansl1, Kat6b, Kcnb2, Kcnh7, Kcnip4, Kcnma1, Kcnmb2, Kcnq1, Kidins220, Kif2a, Kirrel3, Klf12, Klf8, Klhl1, Klhl29, Lcorl, Lims1, Lrba, Lrch3,
Lrig2, Lrrc4c, Lrrn1, Lrrtm3, Lrrtm4, Macrod2, Magi2, Man2a1, Mapk1, Mapt, Mark3, Mbd5, Mdga2, Mdn1, Me1, Mgat4c, Mid1, Mkln1, Mmp16, Mpdz, Msh3, Mycbp2, Myo9a, Nav3, Ncam2,
Ncoa5, Ncor1, Ndst4, Nebl, Nkain2, Nlgn1, Nol4, Nrcam, Nrg3, Nsd2, Nsd3, Ntng1, Nxph1, Osbpl6, Osbpl9, Pafah1b1, Pak3, Pard3, Pbx1, Pcdh11x, Pcdh15, Pcdh7, Pcdh9, Pclo, Pde4b,
Pde4d, Pdzrn4, Phf21a, Phkb, Phlpp2, Pi4ka, Plekha5, Pnisr, Pnkd, Polb, Pou2f1, Ppfia2, Ppp1r12a, Ppp2r2b, Ppp3cc, Prr16, Prrc2c, Psme4, Ptpn9, Qrich1, Rab27b, Rab30, Rabgap1, Rabgap1l, Ralgapb,
Rasa1, Rbm25, Rbm28, Rbm6, Rfx3, Rit2, Rnf150, Rnf217, Rnf38, Robo1, Robo2, Rock1, Rps6ka3, Rtn1, Rufy3, Runx1t1, Samd12, Sbf2, Scaper, Scg5, Scn1a, Scn2a, Scn9a, Sdccag8, Sdha,
Sdk1, Sema6d, Setbp1, Sgcz, Sh3rf1, Shisa9, Shtn1, Sik3, Slc25a36, Slc35f4, Sltm, Smchd1, Snap25, Snap91, Sntg1, Sntg2, Sorbs1, Sorbs2, Srek1, Srgap3, Srsf5, Ssh2, St6gal2, Stat5b, Strn3,
Swt1, Syn2, Syt6, Taf15, Tanc2, Tbc1d12, Tenm2, Thrb, Thsd7a, Tmcc3, Tmx3, Tnrc6b, Tra2a, Trim2, Trip11, Trip12, Ttll11, Ttll5, Ttr, Tusc3, Ube3c, Ubr2, Unc5c, Unc5d, Unc79,
Unc80, Usp24, Usp34, Usp47, Uty, Vps13b, Vwc2l, Wdfy3, Xpr1, Zc3h12b, Zfc3h1

Set: Genes Up-Regulated In Sst/Npy-expressing Interneurons Of R6/2 Vs WT PMID32681824
Study: PMID:32681824
